Set: ethanol mus musculus gpl6885 gse46492 chdir
Species: Mus musculus
Database: Enrichr library Drug Perturbations from GEO 2014
Study: GSE46492
Set type: genes differentially expressed after treatment with a drug or compound
Resource: http://www.ncbi.nlm.nih.gov/geo/

Up-regulated or higher (299):
Aars1 Acaca Acly Acot7 Actb Akr1a1 Alyref Anapc5 Anln Anp32e Anxa6 Aprt Aqp1 Asns Atf4 Atp5f1b Atp5mg Atp5pf Atp6v1d Atp6v1e1 B2m Bag1 Banf1 Bltp2 Brix1
Bzw2 Capn2 Caprin1 Carhsp1 Ccnd1 Cct3 Cct4 Cct6a Cct8 Cd151 Cd63 Cdc20 Cdk2ap2 Cdv3 Cenpa Cetn3 Chac1 Chrnb1 Chtop Cox5a Cox6b1 Cox6c Coxfa4 Crip2 Cs
Csde1 Cstb Ctps1 Cuta Cyc1 Dars1 Dbi Dcakd Ddx1 Ddx39b Dnajc2 Dync1i2 Dynll1 Eef1b2 Eef1g Eif1a Eif2a Eif2s2 Eif2s3x Eif3a Eif3b Eif3d Eif3l Eif4a1 Eif4ebp1
Eif4h Eif5 Eif5a Eif6 Elovl6 Emp1 Eno3 Erh Etfa Farsb Fdps Fen1 Fh1 Fkbp4 G3bp2 Gapdh Gfus Gm5643 Gm6548 Gnl3 Gspt1 Gstp1 Gtpbp4 H2ac10 H2ac12
H2ac15 H2ac20 H2ac22 H2ac7 H2az1 H3f3a Hacd3 Hat1 Hdgf Hdlbp Heatr1 Herpud1 Hint1 HIST1H2AP Hmga1 Hnrnpab Hnrnpc Hnrnpl Hnrnpm Hsd17b12 Hsp90ab1 Hspa8 Hspa9 Hspb6 Hspd1
Htatsf1 Iars1 Ilf2 Immt Impdh2 Itm2b Jpt1 Lgals1 Lmna Lmnb1 Lmo4 LOC100044829 Lsm4 Ly6a Maged1 Map2k3 Mapk1 Mapk6 Mcm4 Mcm5 Mcm6 Mrpl13 Mrpl38 Mrps18b Mrps24
Mrps33 Msh6 Mtap Naa38 Naca Nap1l1 Nars1 Nasp Drg1 Ndufa10 Ndufb8 Ndufs7 Neo1 Nhp2 Nme1 Nme2 Nop58 Npm1 Npm3 Npm3-ps1 Nudc Nup88 Oaz1 Olfm1 Pabpn1
Papss1 Park7 Parl Pbk Pcbp1 Pcbp2 Pdia3 Pfn1 Pgs1 Pip4p2 Pkm Plrg1 Pnp Ppa1 Ppm1a Ppp1ca Ppp3cb Prc1 Prdx1 Prdx2 Prdx4 Prkd3 Prmt1 Prpf19 Psat1
Psma2 Psma3 Psma4 Psma5 Psmb1 Psmb2 Psmb7 Psmc2 Puf60 Pum3 Qars1 Ranbp1 Rangap1 Rassf1 Rcl1 Rpa1 Rpl12 Rpl13a Rpl19 Rpl23 Rpl23a Rpl24 Rpl27 Rpl31 Rpl34
Rpl38 Rpl4 Rpl41 Rpl7a Rpl9 Rplp1 Rpp30 Rps12 Rps13 Rps15 Rps16 Rps19 Rps20 Rps24 Rps25 Rps26 Rps27a Rps27l Rps3 Rps4x Rps6 Rps8 Rps9 Rsl1d1 S100a11
Sat1 Selenoh Septin2 Serbp1 Sf3a3 Sf3b2 Slc6a6 Slc7a5 Snn Snrpb Snrpd1 Snrpd2 Snrpd3 Snrpg Snx2 Acat2 Sqstm1 Srsf1 Srsf2 Ss18 Ssrp1 Stip1 Stt3b Sumo2 Tbca
Tceal8 Tcp1 Tfdp1 Timp2 Tmem97 Tpi1 Tpm3 Tra2a Trim28 Tuba1a Tubb4b Tubb5 Tufm Ugcg Uhrf1 Uqcc2 Uqcr10 Uqcrc2 Utp11 Vcp Vegfb Ywhag Ywhah Zfas1

Down-regulated or lower (275):
Slc35b1 Pttg1ip Gpx8 Gorasp2 Rxrb Tspo Idh2 Mat2a H3f3b Ubb Grina Surf4 Dennd2b Tmem50a Mtch1 Glg1 Irgm1 1110038F14Rik Prdx5 Rbx1 Ankrd1 Stxbp1 Tnfrsf12a Vasn Hmgn3
Prnp Csnk1g2 Col16a1 Col18a1 Calr Hp1bp3 Rpl31 Lmna Bhlhe40 Syvn1 Atp6v0e Plau Ifitm3 Fbn1 Rpl5 Rnaset2b Ctnna1 Cd9 Rps2 Selenos Klhdc2 Sec61g Cst3 Ltbp3 B2m
Cox7c Ccn4 Myl6 Ank Errfi1 Lox Plod3 Cox17 Gde1 Fam20a Fth1 Ifi27 Pdlim7 Timp1 H2bc4 Map7d1 Sparc Calm3 Frmd6 Eef1a1 Des Mrpl33 Egr1 Bcas3 Eif3f
Actb Lamp2 Myh9 Ndfip1 Pabpc1 Cox6a1 Aldh2 Tmem208 Itgb5 Ttc3 Hmgcs1 S100a4 Ssr2 Rpl39 Wdr1 Cav1 Rpn2 Ndel1 Ndufs6 Slc38a2 Ptpre Sfxn1 Csrp2 Ubb-ps Morf4l2
Rpl37 Lasp1 Mgp Pdzrn3 Gadd45a Atp13a1 Ift20 Bgn Zyx Lrp10 Cog8 Mfge8 H2bc11 Tnc Lgals3 Ubc Klf6 Rpl23 Cd63 Atp5mj H1f2 Elob Rab11b Yipf3 Nrep
App Ldb1 Hmgn2 Rpl10 Rabac1 Nes Midn Arpc5 Anxa3 Lemd2 Ypel3 Ahnak Ier3 Sgk1 Ddx17 Igfbp7 Hnrnpdl Gstm2 Rhbdf1 Spcs1 Vegfa Mlf2 Rnase4 Atp5if1 Ppic
Myl12b Spon2 Ggnbp2 Cd81 Armcx2 Rps27 Sec61b Atraid Gadd45g Sdc2 Prelid1 Chrna1 Srp14 Tmed9 Dusp6 Marcks Axl H13 Ost4 Ssr3 Atox1 Laptm4a Ywhab Ckb Rps17
Actn1 Acta2 Dusp1 Sertad2 Tax1bp3 Ywhaz Nbl1 Tmsb10 Vim Ddrgk1 Igfbp2 Wls Kansl2 Anxa5 P4hb Scarf2 Tpm2 Ssr4 Hmgn1 Calu Nptn Akr1a1 Pdlim4 Csnk2a2 Hdgfl2
Jtb Pdlim3 Rpl37a Rnf11 Naxe Mrpl20 Snx11 Sri Clic4 Vmp1 Pfkl Arl6ip4 Popdc1 Wbp1l Khdc4 Rpl28 Lbh Cmtm3 Selenof Loxl1 Rps14 Pfdn5 Rpl3 Thbs2 Fhl1
Pdlim2 Tmbim6 Pdpn Ostc Plekhg2 Fstl1 Vcl Shc1 Tubb2b Nxn Plec Sema7a Prkg2 Ndufc1 Irf2bpl Phc2 Anxa2 Pls3 Cdc42ep3 Ilk Ifitm2 Slc2a1 Ppp2ca Nav1 Hes1
Plod2 Ppia Hsd17b7 Ext2 Igfbp5 Tgfbr2 Rps9 Rin2 Col5a1 H2bc7 Tpm4 Gpc1 Litaf Cnn3 Bmp1 F2r Arl8a Itm2b Xbp1 Ptprs Rpl36a Jmjd6 Galnt2 Ext1 Fbxo6
